Organism: Homo sapiens
Source: Harmonizome dataset LINCS L1000 CMAP Signatures of Differentially Expressed Genes for Small Molecules
Set type: small molecule perturbation
Association: gene-small molecule associations by differential expression of gene following small molecule perturbation
Measurement: gene expression by L1000 assay

Increased expression (103):
- 1060P11.3
- ACAA1 (acetyl-CoA acyltransferase 1)
- ALDH1A1 (aldehyde dehydrogenase 1 family member A1)
- ALDH2 (aldehyde dehydrogenase 2 family member)
- ALDOB (aldolase, fructose-bisphosphate B)
- APOBEC3G (apolipoprotein B mRNA editing enzyme catalytic subunit 3G)
- ARHGEF2 (Rho/Rac guanine nucleotide exchange factor 2)
- ASNS (asparagine synthetase (glutamine-hydrolyzing))
- ATM (ATM serine/threonine kinase)
- BAG2 (BAG cochaperone 2)
- BHLHE41 (basic helix-loop-helix family member e41)
- CAPN2 (calpain 2)
- CCL5 (C-C motif chemokine ligand 5)
- CCN1 (cellular communication network factor 1)
- CCN2 (cellular communication network factor 2)
- CCND1 (cyclin D1)
- CD8A (CD8 subunit alpha)
- CDC42EP3 (CDC42 effector protein 3)
- CDCP1 (CUB domain containing protein 1)
- CES1 (carboxylesterase 1)
- COL11A1 (collagen type XI alpha 1 chain)
- COLGALT2 (collagen beta(1-O)galactosyltransferase 2)
- CST1 (cystatin SN)
- CTSB (cathepsin B)
- CXCL5 (C-X-C motif chemokine ligand 5)
- CXCL6 (C-X-C motif chemokine ligand 6)
- CYP1B1 (cytochrome P450 family 1 subfamily B member 1)
- CYP4B1 (cytochrome P450 family 4 subfamily B member 1)
- DAB2 (DAB adaptor protein 2)
- DDIT4 (DNA damage inducible transcript 4)
- DUSP1 (dual specificity phosphatase 1)
- DUSP6 (dual specificity phosphatase 6)
- EGFL6 (EGF like domain multiple 6)
- EIF4EBP1 (eukaryotic translation initiation factor 4E binding protein 1)
- EMP1 (epithelial membrane protein 1)
- EPCAM (epithelial cell adhesion molecule)
- FHL2 (four and a half LIM domains 2)
- FMO2 (flavin containing dimethylaniline monoxygenase 2)
- G0S2 (G0/G1 switch 2)
- GABRP (gamma-aminobutyric acid type A receptor subunit pi)
- GCNT3 (glucosaminyl (N-acetyl) transferase 3, mucin type)
- GDF15 (growth differentiation factor 15)
- GLRX (glutaredoxin)
- GNLY (granulysin)
- GPX2 (glutathione peroxidase 2)
- HERC6 (HECT and RLD domain containing E3 ubiquitin protein ligase family member 6)
- HES1 (hes family bHLH transcription factor 1)
- HGD (homogentisate 1,2-dioxygenase)
- HMGA1 (high mobility group AT-hook 1)
- IER3 (immediate early response 3)
- IGHM (immunoglobulin heavy constant mu)
- KLRK1 (killer cell lectin like receptor K1)
- KRT19 (keratin 19)
- KRT7 (keratin 7)
- KYNU (kynureninase)
- LAMC2 (laminin subunit gamma 2)
- LRP10 (LDL receptor related protein 10)
- LRRFIP1 (LRR binding FLII interacting protein 1)
- MAPKAPK2 (MAPK activated protein kinase 2)
- MCOLN1 (mucolipin TRP cation channel 1)
- MME (membrane metalloendopeptidase)
- MMP12 (matrix metallopeptidase 12)
- MMP7 (matrix metallopeptidase 7)
- MTHFD2 (methylenetetrahydrofolate dehydrogenase (NADP+ dependent) 2, methenyltetrahydrofolate cyclohydrolase)
- MX1 (MX dynamin like GTPase 1)
- MYO6 (myosin VI)
- NOTCH1 (notch receptor 1)
- OAS1 (2'-5'-oligoadenylate synthetase 1)
- OAS2 (2'-5'-oligoadenylate synthetase 2)
- PDGFA (platelet derived growth factor subunit A)
- PDLIM5 (PDZ and LIM domain 5)
- PHGDH (phosphoglycerate dehydrogenase)
- PHLDA1 (pleckstrin homology like domain family A member 1)
- PHLDA2 (pleckstrin homology like domain family A member 2)
- PLAU (plasminogen activator, urokinase)
- PSAT1 (phosphoserine aminotransferase 1)
- RAB29 (RAB29, member RAS oncogene family)
- RBP4 (retinol binding protein 4)
- RND3 (Rho family GTPase 3)
- RRAGD (Ras related GTP binding D)
- SCGB1A1 (secretoglobin family 1A member 1)
- SERPINA3 (serpin family A member 3)
- SERPINE1 (serpin family E member 1)
- SLC15A2 (solute carrier family 15 member 2)
- SLC67A1 (solute carrier family 67 member 1)
- SLC7A1 (solute carrier family 7 member 1)
- SLC7A11 (solute carrier family 7 member 11)
- SMAD3 (SMAD family member 3)
- SOX9 (SRY-box transcription factor 9)
- SPATS2L (spermatogenesis associated serine rich 2 like)
- SQSTM1 (sequestosome 1)
- SRC (SRC proto-oncogene, non-receptor tyrosine kinase)
- SRPX (sushi repeat containing protein X-linked)
- STEAP1 (STEAP family member 1)
- TGFBR3 (transforming growth factor beta receptor 3)
- TM4SF1 (transmembrane 4 L six family member 1)
- TM4SF4 (transmembrane 4 L six family member 4)
- TOMM34 (translocase of outer mitochondrial membrane 34)
- TXNRD1 (thioredoxin reductase 1)
- UCHL1 (ubiquitin C-terminal hydrolase L1)
- VAT1 (vesicle amine transport 1)
- VNN1 (vanin 1)
- XPOT (exportin for tRNA)

Decreased expression (85):
ACTR2, ASPM, BIRC5, C6orf62, CA2, CARHSP1, CCNA2, CCNB2, CD36, CDK1, CDKN3, CHEK2, CKS1B, CLU, CORO1A, CREG1, CRLF1, CTSV, DDX17, DMD, DUT, EBP, EMP2, ENPP2, FABP7,
FEN1, GARRE1, GINS1, GINS2, GJA1, H1-2, H2AX, H4C3, HILPDA, HMGCS1, ID3, IDI1, IMPA2, IRS2, KANK2, KLK11, KRT14, LMNB1, LPCAT1, MAD2L1, MATN2, MCAM, MELK, MLEC, MREG,
MSMO1, NR1H2, NREP, NSDHL, NUSAP1, PCLAF, PDAP1, PLEKHJ1, PLK1, POLE2, PPIC, PRC1, PTTG1, PXMP2, RBFOX1, RFC3, RPIA, RRM2, S100A7, SCD, SKP2, SLC2A10, STMN1, TK1, TMEM243,
TNFAIP3, TNNT1, TOP2A, TRIM2, TSPAN13, TTN, TUBB2A, UBE2C, UBR7, YKT6

Set: BRD-A01645196_garcinol_HEPG2_24_h_10_um
